Organism: Homo sapiens
Source: Harmonizome dataset Tahoe Therapeutics Tahoe 100M Perturbation Atlas
Set type: drug perturbation
Association: gene-drug perturbation associations by differential expression of gene following drug perturbation
Measurement: gene expression by RNA-seq

Increased expression (100):
DHRS9, TRRAP, TXNRD1, ZSWIM6, LAMB3, LMTK2, PTK2, ITGB1, KLK10, THSD4, EXT1, MAP4K4, PMM2, CLMP, CALM2, HSPA8, HERC4, SLC20A1, ABTB3, ABTB2, SMC3, RASAL2, PPARD, SIK3, MCL1,
FTH1, NAMPT, IGFBP3, TRIP12, ZFAND3, EIF3H, PDLIM5, FUT8, AK1, HNRNPU, GREB1L, MBOAT2, CTNNA1, DDX5, GULP1, GBE1, INPP4B, GLS2, PUM2, RABGEF1, BMP6, LARP4B, HDAC9, PALM2AKAP2, PPP2R2A,
NCKAP1, NUP98, PIP4K2A, ASCC3, ARIH1, EIF3A, MYO5B, TTC3, UBAP2, CAMTA1, PARD3, SND1, EFNB2, PDXDC1, EPB41L2, FXR1, VPS53, B4GALT5, PTPRN2, ZCCHC7, DNAJB6, ANKRD10, UPP1, SENP5, ZEB1,
VMP1, EEF1A1, ZHX2, SACK1A, DNAJA1, HM13, CD55, ELOVL5, OSMR, WDR43, MPRIP, PLEC, THBD, SLC25A13, SEC31A, ANTXR2, RBM39, LAMC2, ZNF83, ATP2A2, MAPK8, MON2, XYLT1, DNAJC3, BMAL2

Decreased expression (100):
- GAPDH (glyceraldehyde-3-phosphate dehydrogenase)
- TMSB10 (thymosin beta 10)
- ARPC1B (actin related protein 2/3 complex subunit 1B)
- NDRG1 (N-myc downstream regulated 1)
- S100A10 (S100 calcium binding protein A10)
- VIM (vimentin)
- PABPC1 (poly(A) binding protein cytoplasmic 1)
- BAIAP2L1 (BAR/IMD domain containing adaptor protein 2 like 1)
- AKAP12 (A-kinase anchoring protein 12)
- PTMA (prothymosin alpha)
- ITGA6 (integrin subunit alpha 6)
- GPRC5A (G protein-coupled receptor class C group 5 member A)
- ERO1A (endoplasmic reticulum oxidoreductase 1 alpha)
- LDHA (lactate dehydrogenase A)
- SLC38A2 (solute carrier family 38 member 2)
- UBA6 (ubiquitin like modifier activating enzyme 6)
- ESYT2 (extended synaptotagmin 2)
- POTEF (POTE ankyrin domain family member F)
- UBC (ubiquitin C)
- FLNB (filamin B)
- ZFP36L1 (ZFP36 like 1 zinc finger CCCH-type)
- S100A11 (S100 calcium binding protein A11)
- ANXA2 (annexin A2)
- S100A6 (S100 calcium binding protein A6)
- LOC112694756 (uncharaterized LOC112694756)
- HMGA1 (high mobility group AT-hook 1)
- DSG2 (desmoglein 2)
- EZR (ezrin)
- SDC4 (syndecan 4)
- TSC22D2 (TSC22 domain family member 2)
- ARL6IP1 (ARL6 interacting reticulophagy regulator 1)
- AHNAK (AHNAK nucleoprotein)
- PERP (p53 apoptosis effector related to PMP22)
- ERRFI1 (ERBB receptor feedback inhibitor 1)
- EIF1 (eukaryotic translation initiation factor 1)
- FAM107B (family with sequence similarity 107 member B)
- YWHAZ (tyrosine 3-monooxygenase/tryptophan 5-monooxygenase activation protein zeta)
- PTPRR (protein tyrosine phosphatase receptor type R)
- VCAN (versican)
- KLF6 (KLF transcription factor 6)
- TNFRSF6B (TNF receptor superfamily member 6b)
- LY6E (lymphocyte antigen 6 family member E)
- ITGB4 (integrin subunit beta 4)
- HSP90B1 (heat shock protein 90 beta family member 1)
- RICTOR (RPTOR independent companion of MTOR complex 2)
- RPL12 (ribosomal protein L12)
- TBC1D8 (TBC1 domain family member 8)
- CD9 (CD9 molecule)
- SH3BGRL3 (SH3 domain binding glutamate rich protein like 3)
- EMP1 (epithelial membrane protein 1)
- PGK1 (phosphoglycerate kinase 1)
- RBPJ (recombination signal binding protein for immunoglobulin kappa J region)
- CSTB (cystatin B)
- KCNK1 (potassium two pore domain channel subfamily K member 1)
- RIOK3 (RIO kinase 3)
- TPT1 (tumor protein, translationally-controlled 1)
- TMBIM1 (transmembrane BAX inhibitor motif containing 1)
- RPS3 (ribosomal protein S3)
- ANLN (anillin, actin binding protein)
- S100A4 (S100 calcium binding protein A4)
- RPS6 (ribosomal protein S6)
- UACA (uveal autoantigen with coiled-coil domains and ankyrin repeats)
- GRB10 (growth factor receptor bound protein 10)
- FTL (ferritin light chain)
- ACTG1 (actin gamma 1)
- RPL8 (ribosomal protein L8)
- MUC17 (mucin 17, cell surface associated)
- RPLP1 (ribosomal protein lateral stalk subunit P1)
- OGA (O-GlcNAcase)
- ARHGAP42 (Rho GTPase activating protein 42)
- NFAT5 (nuclear factor of activated T cells 5)
- RPLP0 (ribosomal protein lateral stalk subunit P0)
- MYOF (myoferlin)
- KCMF1 (potassium channel modulatory factor 1)
- ARHGAP5 (Rho GTPase activating protein 5)
- SERPINB1 (serpin family B member 1)
- ENO1 (enolase 1)
- VEZT (vezatin, adherens junctions transmembrane protein)
- KRT19 (keratin 19)
- ATP2B4 (ATPase plasma membrane Ca2+ transporting 4)
- DSTN (destrin, actin depolymerizing factor)
- PKM (pyruvate kinase M1/2)
- KTN1 (kinectin 1)
- RPL31 (ribosomal protein L31)
- PFN1 (profilin 1)
- PHLDA1 (pleckstrin homology like domain family A member 1)
- SERPINE2 (serpin family E member 2)
- RPS23 (ribosomal protein S23)
- CAPN2 (calpain 2)
- RPL35A (ribosomal protein L35a)
- MARCKS (myristoylated alanine rich protein kinase C substrate)
- SEPTIN7 (septin 7)
- MYL12B (myosin light chain 12B)
- VDAC1 (voltage dependent anion channel 1)
- FAM13A (family with sequence similarity 13 member A)
- ADM (adrenomedullin)
- B2M (beta-2-microglobulin)
- RPL34 (ribosomal protein L34)
- ERBIN (erbb2 interacting protein)
- PRRC2C (proline rich coiled-coil 2C)

Gene list: Doxycycline (monohydrate)_AsPC-1
Doxycycline (monohydrate) perturbation in AsPC-1 cell line (Tahoe Therapeutics)
